# Tcf3 KO mouse GSE27402 sample 2169

Organism: Mus musculus
Source: Enrichr library Gene Perturbations from GEO
Set type: genes differentially expressed after knockdown, knockout, mutation or overexpression of the named gene
Resource: http://www.ncbi.nlm.nih.gov/geo/

Up-regulated or higher (274):
1700024P12Rik, 5930433N17Rik, 9330177L23RIK, Abhd14a, Actb, Actg1, Ahcy, AI447881, Akr1b1, Alad, Aldh9a1, Ampd2, Anapc5, Anp32e, Apex1, Arhgdia, Arid1b, Arl6ip4, Atf4, Atp5f1d, Atp5me, Atp5pd, Atp6v0e, Brca2, C1qbp,
Cbx3, Ccnd2, Cd24a, Cdc20, Cdca5, Cdca7l, Cdk2ap1, Cdk4, Cdt1, Chchd2, Cks2, Clptm1l, Coro2a, Cox5b, Cox6a1, Cox6b1, Ctr9, Ctsh, Cuedc2, Cyb561a3, Dctpp1, Ddb1, Ddx39a, Depp1, Dnajc17,
Dnmt1, Eef1a1, Eef1b2, Eef1d, Eef2, Eeig2, Eid2, Eif4a1, Eif5a, Elp2, Emb, Emp3, Eno1b, Entpd4, Erp29, Ewsr1, Exosc9, Fasn, Fau, Fen1, Fh1, Glod4, Cycs, Gm10335, Gm12191,
Gm12481, Gm12508, Gm13430, Gm16409, Gm19579, GM20253, Gm2710, GM3601, Gm7536, Gm8203, Gnl3, Gpi1, Gpx4, Gsn, Gsto1, Gstp1, Gtf3a, H2-Aa, H2aj, H2ax, Hacd1, Hadh, Hexa, Hgh1, Hint1,
Hmgn1, Hmgn2-ps1, Hnrnpab, Hnrnpul1, Hspa8, Idh3g, Il18r1, Il2, Il31ra, Impdh2, Ipo4, Iqgap2, Irf8, Itga4, Itgb7, Krtcap2, Lamtor1, Lgals1, LOC100503055, LOC100503721, LOC100504949, LOC630855, Lsm14b, Ly86, Mad2l1,
Mapkapk3, Mars1, Mcm4, Mcm7, Med18, Mif, Mogs, Morf4l1-ps1, Mpo, Ms4a6c, Mthfd1l, Mtmr9, Myh9, Ncoa4-ps, Ndufa10, Ndufa2, Ndufb10, Ndufs7, Ndufv3, Nfkb1, Nhp2, Nme1, Nme2, Nop10, Nop56,
Sf1, Nudt16l1, Nup62, Nup85, Nutf2, Oaz1, P4hb, Pabpc1, Pabpn1, Paics, Pan3, Pebp1, Pfdn6, Pgam1, Pgd, Pgp, Phb2, Plac8, Pold1, Pole, Ppa1, Ppib, Prdx1, Psmb3, Psmb4,
Psmc3, Ptger4, Ptges3, Ptma, Ptpn2, Qars1, Qdpr, Rabep2, Ran, Rbbp7, Rexo2, Rnaseh2c, Rnf187, Rnh1, Romo1, Rp9, Rpl10, Rpl13a, Rpl14, Rpl15, Rpl18, Rpl27a, Rpl28, Rpl3, Rpl35,
Rpl39, Rpl4, Rpl41, Rps11, Rps12, Rps13, Rps15, Rps20, Rps25, Rps27a, Rps28, Rps29, Rps6-ps2, Rps6ka1, Rps9, Rrm2, Rrs1, S100a10, Samm50, Scand1, Sdc1, Selenbp1, Sema3f, Sephs2, Serbp1,
Serpina3g, Set, Sfxn1, Sil1, Slc25a12, Smim14, Snrpb, Snu13, Acat2, Sod1, Sptssa, Srm, Ssrp1, St6galnac6, Stk24, Stmn1, Stx7, Supt16, Svbp, Taf9-ps, Tagln2, Tcf19, Tcl1b3, Tcp1, Timm13,
Timm44, Tipin, Tkt, Tma7, Tmem147, Tpi1, Tpm3, Trgv3, Tspo, Tuba1a, Tuba1b, Tubb5, Tyrobp, Ubb-ps, Ung, Uqcr11, Urod, Vdac1, Vdac2, Vim, Wdr74, Wfdc17, Ybx3, Zfp217

Down-regulated or lower (326):
1110038B12Rik, 2410006H16Rik, 2610319H10Rik, 5330406M23Rik, A130001G05Rik, A130071D04Rik, Abhd4, Adcy7, Adgrg3, Adgrl4, Adss1, Afap1l1, Ago1, Agpat2, AI467606, Alox5ap, Amd1, Arhgap9, Arhgdib, Arpc3, Atp13a2, Atp5f1b, Atp5mf, Atp5pb, Atp6ap2,
AW112010, B230214O09Rik, B2m, Basp1, BC035044, BC094435, Bex6, Blnk, Bloc1s2, Bms1, Ca2, Calm2, Carns1, Ccar1, Ccnl1, Cct2, Ccz1, Cd1d1, Cd37, Cd47, Cd52, Cd72, Cd81, Cd93, Cdk19,
Cep19, Chaserr, Chd3, Chst15, Clk1, Cmah, Cmas, Cnn3, Coro1a, Cox6a2, Cox7a2l, Coxfa4l3, Cpsf1, Crip1, Csde1, Csf1r, Csnk1a1, Cst3, Cst7, Cstf2t, Ctla2a, Ctla2b, Cxxc5, D5Ertd255e, Dazap2,
Dcaf13, Ddx17, Ddx39b, Ddx3x, Def6, Dipk1b, Dnajc7, Dnmt3b, Dntt, Dock10, Dock11, Dync1h1, E430014B02Rik, Ebi3, Eef2k, Efhd2, Egfl7, Eid1, Eif3c, Eif3e, Eif4a2, Eif4h, Elovl5, Emp1, Erdr1x,
Ero1a, Esd, Fam117a, Fbp1, Fermt3, Fhip2b, Frmd4a, Frmd6, G3bp2, Gdi2, Gimap6, Gimap8, Gltp, Gm10268, Gm10482, Gm16374, GM19558, GM20120, Gm2897, Gm4076, Gm5526, Gm6788, Gmfg, Gng10, Gng5,
Gpx1, Gvin1, H2-K1, H2-L, H2-Q6, H2-Q7, H2-T23, H2bc13, H2bc4, H3f5, Hba-a2, Hbb-b1, Hhex, Higd2a, Hmga2, Hnrnpa3, Hnrnph1, Hp1bp3, Hps4, Ifi203, Ifi47, Ifitm3, Igfbp4, Ighm, Ikzf1,
Il16, Il17re, Il18, Il18rap, Il2rg, Il7r, Irf1, Itm2b, Ivns1abp, Kcnn4, Kmt2c, Lamtor5, Lbr, Lmo2, LOC100044627, LOC100048552, LOC100505088, LOC75771, Lsm3, Lxn, Ly6a, Lyl1, Lyz1, Macroh2a1, Magoh,
Malat1, Map1lc3b, Mast3, Mbnl1, Mcts1, Med13l, Mknk2, Mmadhc, Mndal, Mrpl24, Msh6, Mta3, Naca, Ndufa1, Ndufb11, Ndufc1, Nfkbia, Nlrc5, Nnt, Nop53, Notch1, Paip2, Pam16, Pbrm1, Pcbp1,
Pdgfrb, Pglyrp2, Pisd-ps1, Pisd-ps3, Plcg2, Plekha2, Pnp, Pnp2, Ppdpf, Ppia, Ppp1cc, Ppp2ca, Ppp2r1a, Pptc7, Pqbp1, Psma2, Psma3, Psmb6, Pten, Ptger2, Ptp4a2, Ptprc, Ptpre, Rack1, Rag1,
Ramp1, Rap1a, Rasal3, Rbm43, Rbm5, Rgs10, Rhoq, Rnasel, Rnaset2a, Rpl10a, Rpl12, Rpl13, Rpl17, Rpl19, Rpl21, Rpl22, Rpl22l1, Rpl23, Rpl23a, Rpl26, Rpl27, Rpl31, Rpl31-ps12, Rpl32, Rpl35a,
Rpl36, Rpl37a, Rpl5, Rpl7a, Rpl8, Rpl9, Rplp0, Rplp1, Rplp2, Rps14, Rps15a, Rps17, Rps18-ps6, Rps21, Rps23, Rps24, Rps26, Rps3a1, Rps4x, Rps5, Rps6-ps4, Rps7, Rps8, Rpsa, Rsrp1,
Saraf, Satb1, Selenop, Sell, Septin9, Serinc3, Serpinb1a, Sh2d5, Shisa5, Sirt3, Slfnlnc, Smarcd2, Smim15, Smim5, Snhg6, Snn, Snrnp200, Snrpe, Snrpg, Srp14, Srsf1, Srsf5, Srsf6, Srsf7, Ss18,
Sstr2, Stk10, Stt3b, Taldo1, Tapt1, Tbc1d10c, Tbxa2r, Tgtp1, Tmem176b, Tmem230, Tmsb4x, Tprg1l, Tpt1, Trim25, Trp53inp1, Tsc22d1, Tspan13, Uba7, Ubc, Ubxn4, Wnk1, Xist, Xpc, Xrcc6, Zfp706,
Zfp871

Study: GSE27402
